Gene set: Daptomycin_CHP-212
Species: Homo sapiens
Database: Harmonizome dataset Tahoe Therapeutics Tahoe 100M Perturbation Atlas
Description: Daptomycin perturbation in CHP-212 cell line (Tahoe Therapeutics)
Set type: drug perturbation
Association: gene-drug perturbation associations by differential expression of gene following drug perturbation
Measurement: gene expression by RNA-seq

Increased expression (100):
- TOP2A (DNA topoisomerase II alpha)
- SPTBN1 (spectrin beta, non-erythrocytic 1)
- DPH6 (diphthamine biosynthesis 6)
- ASPM (assembly factor for spindle microtubules)
- NFAT5 (nuclear factor of activated T cells 5)
- CENPF (centromere protein F)
- MEIS2 (Meis homeobox 2)
- NPM1 (nucleophosmin 1)
- CDH10 (cadherin 10)
- FMN1 (formin 1)
- ANTXR1 (ANTXR cell adhesion molecule 1)
- EEF2 (eukaryotic translation elongation factor 2)
- MKI67 (marker of proliferation Ki-67)
- PDE4D (phosphodiesterase 4D)
- ITPRID2 (ITPR interacting domain containing 2)
- AHR (aryl hydrocarbon receptor)
- LIMCH1 (LIM and calponin homology domains 1)
- SRRM2 (serine/arginine repetitive matrix 2)
- RNF213 (ring finger protein 213)
- ANGPT1 (angiopoietin 1)
- CANX (calnexin)
- CCNG2 (cyclin G2)
- SOS1 (SOS Ras/Rac guanine nucleotide exchange factor 1)
- MAP3K1 (mitogen-activated protein kinase kinase kinase 1)
- EIF2AK2 (eukaryotic translation initiation factor 2 alpha kinase 2)
- TENT5A (terminal nucleotidyltransferase 5A)
- DST (dystonin)
- P4HA1 (prolyl 4-hydroxylase subunit alpha 1)
- EIF4B (eukaryotic translation initiation factor 4B)
- MBTD1 (mbt domain containing 1)
- MBD5 (methyl-CpG binding domain protein 5)
- SPARC (secreted protein acidic and cysteine rich)
- TOR1AIP2 (torsin 1A interacting protein 2)
- NRG1 (neuregulin 1)
- MAP1B (microtubule associated protein 1B)
- BPTF (bromodomain PHD finger transcription factor)
- STAT1 (signal transducer and activator of transcription 1)
- CHD9 (chromodomain helicase DNA binding protein 9)
- PTPRE (protein tyrosine phosphatase receptor type E)
- PCM1 (pericentriolar material 1)
- TRIB2 (tribbles pseudokinase 2)
- LGR5 (leucine rich repeat containing G protein-coupled receptor 5)
- AEBP2 (AE binding protein 2)
- KLHL13 (kelch like family member 13)
- RBMS1 (RNA binding motif single stranded interacting protein 1)
- KCNIP4 (potassium voltage-gated channel interacting protein 4)
- MYCN (MYCN proto-oncogene, bHLH transcription factor)
- SCLT1 (sodium channel and clathrin linker 1)
- NCAM2 (neural cell adhesion molecule 2)
- DDX60L (DExD/H-box 60 like)
- PDE3A (phosphodiesterase 3A)
- EIF3A (eukaryotic translation initiation factor 3 subunit A)
- PRKAR1A (protein kinase cAMP-dependent type I regulatory subunit alpha)
- PTPRD (protein tyrosine phosphatase receptor type D)
- TTC3 (tetratricopeptide repeat domain 3)
- SP100 (SP100 nuclear body protein)
- BAZ2B (bromodomain adjacent to zinc finger domain 2B)
- HSPA8 (heat shock protein family A (Hsp70) member 8)
- SLC38A2 (solute carrier family 38 member 2)
- MACROD2 (mono-ADP ribosylhydrolase 2)
- UNC5C (unc-5 netrin receptor C)
- PCDH7 (protocadherin 7)
- CDK19 (cyclin dependent kinase 19)
- MBNL2 (muscleblind like splicing regulator 2)
- NREP (neuronal regeneration related protein)
- ADGRB3 (adhesion G protein-coupled receptor B3)
- NFE2L1 (NFE2 like bZIP transcription factor 1)
- ZFC3H1 (zinc finger C3H1-type containing)
- GIGYF2 (GRB10 interacting GYF protein 2)
- PBX1 (PBX homeobox 1)
- ADAR (adenosine deaminase RNA specific)
- GNG2 (G protein subunit gamma 2)
- TENM1 (teneurin transmembrane protein 1)
- LRBA (LPS responsive beige-like anchor protein)
- PLSCR1 (phospholipid scramblase 1)
- THBS1 (thrombospondin 1)
- FBXO32 (F-box protein 32)
- AUTS2 (activator of transcription and developmental regulator AUTS2)
- RGS5 (regulator of G protein signaling 5)
- SLC6A6 (solute carrier family 6 member 6)
- RFC3 (replication factor C subunit 3)
- BCAS3 (BCAS3 microtubule associated cell migration factor)
- TBC1D5 (TBC1 domain family member 5)
- SLFN5 (schlafen family member 5)
- DYNC2H1 (dynein cytoplasmic 2 heavy chain 1)
- MYH10 (myosin heavy chain 10)
- RUNX1T1 (RUNX1 partner transcriptional co-repressor 1)
- CENPE (centromere protein E)
- SCN9A (sodium voltage-gated channel alpha subunit 9)
- SET (SET nuclear proto-oncogene)
- DUSP10 (dual specificity phosphatase 10)
- TMEM14B (transmembrane protein 14B)
- DHX40 (DEAH-box helicase 40)
- TMF1 (TATA element modulatory factor 1)
- ZNF652 (zinc finger protein 652)
- SH3RF1 (SH3 domain containing ring finger 1)
- RPS3A (ribosomal protein S3A)
- ZNF292 (zinc finger protein 292)
- DCP2 (decapping mRNA 2)
- MMP2 (matrix metallopeptidase 2)

Decreased expression (100):
DDX1, AKAP12, EXT1, DTNA, PTMA, RPL35A, STC1, RPLP1, NALF1, ACTG1, VIM, NDRG1, GBE1, PALM2AKAP2, COL1A1, RPS24, WDR45B, RPS6, RPL23, VCL, IER3, RPL34, B3GALT1, ELL2, HELZ,
UBA6, CXCL8, TPT1, TMSB10, RPL19, CDH13, GPC5, TOMM20, MED13, FNDC3B, ERRFI1, HSPA5, GAPDH, NUP58, DCBLD2, CRH, LSAMP, MCL1, CREB5, IGF2, RPS8, RPS19, DLG1, AKAP13, B2M,
RAB7A, TOP1, CAMK1D, PTK2, RPLP0, KLF6, RAP1B, UBR5, EGR1, NPEPPS, HSP90AA1, RPL26, IRF2BP2, ARID4B, RPL27, S100A6, P4HB, RPS3, ARIH1, PKM, EIF1, COL3A1, CEMIP, WSB1, BMPR2,
AFF3, H3-3B, KMT2C, DDX5, S100A9, USP53, GARS1, HMGA2, LPIN1, MYO9B, RPL31, GNAS, RBPJ, CNOT2, SMURF2, HMGA1, LOC102724023, NUCKS1, FBXO11, SEPTIN9, HMGB1, RACK1, RPS21, POTEF, RPS11
